Set: Triclosan_KATO III
Species: Homo sapiens
Database: Harmonizome dataset Tahoe Therapeutics Tahoe 100M Perturbation Atlas
Description: Triclosan perturbation in KATO III cell line (Tahoe Therapeutics)
Set type: drug perturbation
Association: gene-drug perturbation associations by differential expression of gene following drug perturbation
Measurement: gene expression by RNA-seq

Increased expression (100):
- CEACAM6 (CEA cell adhesion molecule 6)
- H1-0 (H1.0 linker histone)
- GMDS (GDP-mannose 4,6-dehydratase)
- SPTBN1 (spectrin beta, non-erythrocytic 1)
- CALM2 (calmodulin 2)
- EMP1 (epithelial membrane protein 1)
- ANLN (anillin, actin binding protein)
- ST14 (ST14 transmembrane serine protease matriptase)
- CEMIP (cell migration inducing hyaluronidase 1)
- YWHAZ (tyrosine 3-monooxygenase/tryptophan 5-monooxygenase activation protein zeta)
- PARP14 (poly(ADP-ribose) polymerase family member 14)
- IFI6 (interferon alpha inducible protein 6)
- HSP90AB1 (heat shock protein 90 alpha family class B member 1)
- TOP2A (DNA topoisomerase II alpha)
- RNF213 (ring finger protein 213)
- EZR (ezrin)
- IFI27 (interferon alpha inducible protein 27)
- MKI67 (marker of proliferation Ki-67)
- MTUS1 (microtubule associated scaffold protein 1)
- AHR (aryl hydrocarbon receptor)
- ASPH (aspartate beta-hydroxylase)
- YWHAE (tyrosine 3-monooxygenase/tryptophan 5-monooxygenase activation protein epsilon)
- AKAP13 (A-kinase anchoring protein 13)
- STAT1 (signal transducer and activator of transcription 1)
- MBNL1 (muscleblind like splicing regulator 1)
- TNFRSF21 (TNF receptor superfamily member 21)
- DSPP (dentin sialophosphoprotein)
- ECT2 (epithelial cell transforming 2)
- TM4SF1 (transmembrane 4 L six family member 1)
- IMMP2L (inner mitochondrial membrane peptidase subunit 2)
- NCEH1 (neutral cholesterol ester hydrolase 1)
- CAPN8 (calpain 8)
- IQGAP1 (IQ motif containing GTPase activating protein 1)
- FAT1 (FAT atypical cadherin 1)
- MACC1 (MET transcriptional regulator MACC1)
- CD2AP (CD2 associated protein)
- KRT8 (keratin 8)
- LMO7 (LIM domain 7)
- MYL6 (myosin light chain 6)
- PLSCR1 (phospholipid scramblase 1)
- TBL1XR1 (TBL1X/Y related 1)
- XAF1 (XIAP associated factor 1)
- AFDN (afadin, adherens junction formation factor)
- AHNAK (AHNAK nucleoprotein)
- HMGB2 (high mobility group box 2)
- ARL6IP1 (ARL6 interacting reticulophagy regulator 1)
- MX2 (MX dynamin like GTPase 2)
- HSP90AA1 (heat shock protein 90 alpha family class A member 1)
- PRKCA (protein kinase C alpha)
- LOC102724023 (glutamine amidotransferase class 1 domain containing 3B)
- LPP (LIM domain containing preferred translocation partner in lipoma)
- TMC5 (transmembrane channel like 5)
- LCOR (ligand dependent nuclear receptor corepressor)
- CDCP1 (CUB domain containing protein 1)
- FRMD5 (FERM domain containing 5)
- DDX60 (DExD/H-box helicase 60)
- USP6NL (USP6 N-terminal like)
- FLNB (filamin B)
- ANXA2 (annexin A2)
- TCF12 (transcription factor 12)
- ITGA2 (integrin subunit alpha 2)
- RAD21 (RAD21 cohesin complex component)
- ENO1 (enolase 1)
- UBB (ubiquitin B)
- DIAPH3 (diaphanous related formin 3)
- SIPA1L1 (signal induced proliferation associated 1 like 1)
- SP100 (SP100 nuclear body protein)
- SEPTIN9 (septin 9)
- MTAP (methylthioadenosine phosphorylase)
- LAMA4 (laminin subunit alpha 4)
- NPM1 (nucleophosmin 1)
- ETV6 (ETS variant transcription factor 6)
- CSNK1A1 (casein kinase 1 alpha 1)
- CEACAM5 (CEA cell adhesion molecule 5)
- RSRC1 (arginine and serine rich coiled-coil 1)
- OAS2 (2'-5'-oligoadenylate synthetase 2)
- WWOX (WW domain containing oxidoreductase)
- XRN1 (5'-3' exoribonuclease 1)
- BAZ1B (bromodomain adjacent to zinc finger domain 1B)
- SAMHD1 (SAM and HD domain containing deoxynucleoside triphosphate triphosphohydrolase 1)
- BZW1 (basic leucine zipper and W2 domains 1)
- MYO5B (myosin VB)
- CENPF (centromere protein F)
- SHROOM3 (shroom family member 3)
- EPB41L1 (erythrocyte membrane protein band 4.1 like 1)
- NPEPPS (aminopeptidase puromycin sensitive)
- ATAD2 (ATPase family AAA domain containing 2)
- MECOM (MDS1 and EVI1 complex locus)
- SCD (stearoyl-CoA desaturase)
- RIGI (RNA sensor RIG-I)
- NF1 (neurofibromin 1)
- ROCK2 (Rho associated coiled-coil containing protein kinase 2)
- KLF5 (KLF transcription factor 5)
- SPTAN1 (spectrin alpha, non-erythrocytic 1)
- ZC3HAV1 (zinc finger CCCH-type containing, antiviral 1)
- ZC3H12B (zinc finger CCCH-type containing 12B)
- TPR (translocated promoter region, nuclear basket protein)
- MSI2 (musashi RNA binding protein 2)
- UACA (uveal autoantigen with coiled-coil domains and ankyrin repeats)
- EHBP1 (EH domain binding protein 1)

Decreased expression (100):
FGFR2 NPSR1 TMSB10 RPL35A MAML2 GAPDH TPT1 HSPA5 P4HB GFPT1 RPS6 FTH1 PTMA RPL23 FTL VEGFA CTNNB1 AGAP1 S100A6 GARS1 GOLGA4 RPS25 WDR45B NDRG1 RPS19
MAP1LC3B LOC112694756 RPS21 S100A9 IARS1 PPDPF RBCK1 C6orf132 ZCCHC7 AGR2 KLHL29 HSPA9 HM13 MBNL2 HLA-B RPS16 SLC7A11 TAF15 TNIK ATXN1 ITGA6 RPLP1 SLC2A1 RPS5 HERPUD1
RPL30 RPL8 EIF1 PGK1 HSPD1 PCBP2 EEPD1 TES PABPC1 ITGB4 YWHAB RBPJ RPL34 RPL7A TTC3 SLC38A1 RPS10 COPB2 EIF4A2 BTG1 RPL5 ZKSCAN1 SETD5 SPINT2 KRT7
NUPR1 FBXO11 RPS8 PFN1 N4BP2L2 SLC38A2 ARIH1 DLC1 PKM PDXDC1 ASNS RPS11 RBM3 TMBIM1 AKAP9 MUC1 RPL19 SF3B1 S100A11 RPS29 ACTG1 MAP3K13 SREBF2 USP34 CCNL1
